# CPC013 A549 24H-BRD-K49865102-10.0

Organism: Homo sapiens
Source: Enrichr library LINCS L1000 Chem Pert
Set type: genes differentially expressed after treatment with a drug or compound
Resource: https://clue.io/

Up-regulated or higher (117):
- CYP2E1 (cytochrome P450 family 2 subfamily E member 1)
- EP300 (EP300 lysine acetyltransferase)
- EPRS1 (glutamyl-prolyl-tRNA synthetase 1)
- BTF3P11 (basic transcription factor 3 pseudogene 11)
- PPP1R14D (protein phosphatase 1 regulatory inhibitor subunit 14D)
- DPY19L4 (dpy-19 like 4)
- ERG28 (ergosterol biosynthesis 28 homolog)
- ZNF768 (zinc finger protein 768)
- TP53BP1 (tumor protein p53 binding protein 1)
- ENTPD4 (ectonucleoside triphosphate diphosphohydrolase 4)
- ICAM2 (intercellular adhesion molecule 2)
- HADHA (hydroxyacyl-CoA dehydrogenase trifunctional multienzyme complex subunit alpha)
- SND1-IT1 (SND1 intronic transcript 1)
- EMC8 (ER membrane protein complex subunit 8)
- SNX6 (sorting nexin 6)
- REEP4 (receptor accessory protein 4)
- ETV2 (ETS variant transcription factor 2)
- C6orf15 (chromosome 6 open reading frame 15)
- NOC2L (NOC2 like nucleolar associated transcriptional repressor)
- CNPPD1 (cyclin Pas1/PHO80 domain containing 1)
- ID4 (inhibitor of DNA binding 4)
- LINC00574 (long independently transcribed non-coding RNA 574)
- GPATCH8 (G-patch domain containing 8)
- FRS2 (fibroblast growth factor receptor substrate 2)
- AMOT (angiomotin)
- CR2 (complement C3d receptor 2)
- ZWINT (ZW10 interacting kinetochore protein)
- PTK2B (protein tyrosine kinase 2 beta)
- ANKRD12 (ankyrin repeat domain 12)
- C11orf71 (chromosome 11 open reading frame 71)
- CD81 (CD81 molecule)
- CASKIN2 (CASK interacting protein 2)
- LOC100170939
- IL21R (interleukin 21 receptor)
- CLEC1B (C-type lectin domain family 1 member B)
- CLU (clusterin)
- ZNF451 (zinc finger protein 451)
- CLN3 (CLN3 lysosomal/endosomal transmembrane protein, battenin)
- CDO1 (cysteine dioxygenase type 1)
- XK (X-linked Kx blood group antigen, Kell and VPS13A binding protein)
- RPAP1 (RNA polymerase II associated protein 1)
- FBLN1 (fibulin 1)
- NOP14-AS1 (NOP14 antisense RNA 1)
- CCHCR1 (coiled-coil alpha-helical rod protein 1)
- CBLL1 (Cbl proto-oncogene like 1)
- BBS4 (Bardet-Biedl syndrome 4)
- MTMR1 (myotubularin related protein 1)
- RPA1 (replication protein A1)
- ACKR4 (atypical chemokine receptor 4)
- RTN3 (reticulon 3)
- CRBN (cereblon)
- CRH (corticotropin releasing hormone)
- IKZF4 (IKAROS family zinc finger 4)
- BTN3A2 (butyrophilin subfamily 3 member A2)
- P2RY13 (purinergic receptor P2Y13)
- MOG (myelin oligodendrocyte glycoprotein)
- COX5A (cytochrome c oxidase subunit 5A)
- PKP3 (plakophilin 3)
- APOBEC3A (apolipoprotein B mRNA editing enzyme catalytic subunit 3A)
- NPEPL1 (aminopeptidase like 1)
- CENPN (centromere protein N)
- PKLR (pyruvate kinase L/R)
- CEP68 (centrosomal protein 68)
- ASPN (asporin)
- CUL5 (cullin 5)
- STUB1 (STIP1 homology and U-box containing protein 1)
- ETF1 (eukaryotic translation termination factor 1)
- EPHB2 (EPH receptor B2)
- APOBEC3B (apolipoprotein B mRNA editing enzyme catalytic subunit 3B)
- CCDC25 (coiled-coil domain containing 25)
- NR3C1 (nuclear receptor subfamily 3 group C member 1)
- NOL3 (nucleolar protein 3)
- FERMT2 (FERM domain containing kindlin 2)
- CTRB2 (chymotrypsinogen B2)
- CHCHD7 (coiled-coil-helix-coiled-coil-helix domain containing 7)
- ABHD2 (abhydrolase domain containing 2, acylglycerol lipase)
- LHCGR (luteinizing hormone/choriogonadotropin receptor)
- CARD8 (caspase recruitment domain family member 8)
- HEXB (hexosaminidase subunit beta)
- ALDOA (aldolase, fructose-bisphosphate A)
- MPC2 (mitochondrial pyruvate carrier 2)
- TIPARP (TCDD inducible poly(ADP-ribose) polymerase)
- DYRK2 (dual specificity tyrosine phosphorylation regulated kinase 2)
- DST (dystonin)
- LINC03124 (long independently transcribed non-coding RNA 3124)
- MIA2 (MIA SH3 domain ER export factor 2)
- CDKN2D (cyclin dependent kinase inhibitor 2D)
- AKAP13 (A-kinase anchoring protein 13)
- KCND3 (potassium voltage-gated channel subfamily D member 3)
- ATP2A2 (ATPase sarcoplasmic/endoplasmic reticulum Ca2+ transporting 2)
- NPY (neuropeptide Y)
- CHD4 (chromodomain helicase DNA binding protein 4)
- USP14 (ubiquitin specific peptidase 14)
- CYP1A2 (cytochrome P450 family 1 subfamily A member 2)
- EIF3A (eukaryotic translation initiation factor 3 subunit A)
- PUDP (pseudouridine 5'-phosphatase)
- CLDND1 (claudin domain containing 1)
- PRCP (prolylcarboxypeptidase)
- ALDH9A1 (aldehyde dehydrogenase 9 family member A1)
- METTL4 (methyltransferase 4, N6-adenosine)
- ITGB4 (integrin subunit beta 4)
- WSB2 (WD repeat and SOCS box containing 2)
- ABI2 (abl interactor 2)
- CDH8 (cadherin 8)
- RASGRF1 (Ras protein specific guanine nucleotide releasing factor 1)
- WNT7A (Wnt family member 7A)
- LOXL1 (lysyl oxidase like 1)
- DNAH3 (dynein axonemal heavy chain 3)
- WSB1 (WD repeat and SOCS box containing 1)
- CLEC10A (C-type lectin domain containing 10A)
- ADSL (adenylosuccinate lyase)
- ATF4 (activating transcription factor 4)
- SLC5A6 (solute carrier family 5 member 6)
- AKR1C3 (aldo-keto reductase family 1 member C3)
- KLF3-AS1 (KLF3 antisense RNA 1)
- TENT4A (terminal nucleotidyltransferase 4A)
- NPM1 (nucleophosmin 1)

Down-regulated or lower (103):
ACOT13, ALOX12, ALOX12B, ALX3, AMACR, ANK2, AP4S1, AQP1, ARHGAP15, ARHGAP19, ARL1, ATP2B1, ATP2C1, ATP6V1D, AURKA, BAHCC1, BCAT1, BHLHE40, BLCAP, BRD4, BZW1, CACNA1I, CAP2, CD164, CDC16,
CDH17, CDH18, CDK10, CDV3, CLEC7A, CRK, CYLD, DAXX, DNAJB5, DYRK1B, ECEL1, EIF4EBP1, EIF5A, EPS8L2, FAM149B1, FAM153A, FGFR2, FGFR3, FN1, FOLH1, GABBR1, GBP1, GDF2, GMIP, GOLGB1,
GORASP2, GPX7, GRAMD4, HFE, HLA-DMA, IKBKB, IL4R, ITFG2, ITGA2B, JMJD6, KLC2, LDAH, LDLRAP1, LINC01565, MICALL1, MRPS2, NALF1, NRIP3, PAFAH1B3, POLR1HASP, PRPF18, RPL39L, SH3BP5, SMYD3, STAT5B,
TANC2, TGFBR2, UBE3C, UBR7, ZMIZ1, ZNF783, ZNF787, ZNF79, ZNF821, ZNF83, ZNF839, ZNF84, ZNF862, ZNF93, ZNHIT1, ZNHIT2, ZNHIT3, ZNHIT6, ZNRF4, ZP2, ZPBP, ZRSR2, ZSCAN12, ZSCAN16, ZSCAN18,
ZSCAN2, ZYX, ZZEF1
